Gene set: URI1
Organism: Homo sapiens
Source: Harmonizome dataset CM4AI KOLF21J CRISPRi Gene Perturbation Atlas
Set type: gene perturbation
Association: gene-gene perturbation associations by differential expression of gene A following perturbation of gene B
Measurement: gene expression by RNA-seq
URI1, prefoldin-like chaperone. This gene encodes member of the prefoldin family of molecular chaperones. The encoded protein functions as a scaffolding protein and plays roles in ubiquitination and transcription, in part though interactions with the RNA polymerase II subunit RPB5. This gene may play a role in multiple malignancies including ovarian cancer and hepatocellular carcinoma. Alternatively spliced transcript variants encoding multiple isoforms have been observed for this gene, and a pseudogene of this gene is located on the long arm of chromosome 22. [provided by RefSeq, Nov 2011] (NCBI Entrez Gene Database, 8725)

Increased expression (278):
ABCC3, TSGA13, GLUD2, PCDHB4, GSTM5, HBA1, PAX7, SLC22A13, FAM90A1, NOL8, LILRB3, RSPO3, MUC6, TEX13B, LILRA6, CEMP1, SLC6A1, SLC5A1, USP26, SLC26A1, RXFP2, A4GALT, IGFL3, BSND, SPAM1,
SLC30A4, PBOV1, MYOM3, ZAP70, EMCN, ACRBP, PODN, SPDEF, IGFN1, NFE2, PITX2, DCST2, GPD1, NLRP5, MRC1, IL2RB, ALPK2, SLC39A5, BRINP3, BIRC3, ZNF792, GNAT2, C9orf152, EDDM3A, TCP11,
GMNC, AADACL3, LPO, TMPRSS11D, SPMIP11, CAVIN2, GIPC3, OR10H5, ROPN1L, ST6GALNAC1, CAPN3, GPR33, ACER1, TCERG1L, TAF9B, PAPOLB, FYB1, ALPG, ARK2C, PNMA6F, LITAFD, IRF2-DT, C1orf232, H4C15, CTXND1,
MINDY4B, MEIOSIN, H2AC1, PCARE, PROZ, TMEM196, BST1, MEOX1, OR51B5, OLAH, AMBP, SNX20, CFAP99, SLC35D3, PTTG2, ELAVL4, TBX22, SYCP2, ZIC4, APOBEC1, FAM228A, F5, SDR16C5, SAA2, NR0B1,
GLIPR1L2, EXOC3L4, PIWIL1, CFAP45, PRRT4, SLC9A3, TMPRSS11E, OR13A1, ZNF132, RSAD2, MRLN, TCEA3, TTLL10, OR56A3, EDN3, EBLN1, HCRT, LRRIQ3, KLF4, KAZALD1, KCNK7, KCNK3, PMP2, LRRC32, MKRN3,
C17orf107, TTBK1, VAX2, PCDHGB1, ENDOU, IL17REL, FNDC8, LRRC46, MYOD1, TMEM204, GLT1D1, NIPAL4, EPHA10, ITGB7, MORN5, AGAP2, LRRC25, GPR149, SERPINB3, OPTC, GPRC6A, LAMB3, CCDC70, SMPD1, HLA-DQA1,
CHRNA1, PSKH2, GABRR1, IRGM, FAM209A, TTC9B, NUPR1, AGXT2, CFP, LMOD2, ZNF429, TIPE2, KLK3, PDK4, NOS3, IL37, SP100, TGM1, SCN3A, PARP15, NNMT, ACTR3C, OR56B1, LHX5, CD80,
PRAP1, PRRX1, SERPINC1, NPAS4, NTSR1, RP1, NKPD1, PRAM1, EFNB2, ABHD1, ZNF559, TSHZ2, RILPL1, MCM9, CTTN, PDE4C, ANKIB1, TSHZ3, DNAJC11, SHF, MARCHF5, GALNT4, MTFMT, CDKL1, TNFRSF10B,
H2BC7, COMMD10, RAB40C, NISCH, ADAMTS20, MUC16, PARP10, PTPRQ, POLK, ZNF780A, AMOTL2, SLF1, REST, CDC50A, RAB5IF, EFR3B, KAT5, C8orf76, GTF2F2, TBC1D8, NOS1, NAT16, FOXO1, GPR158, C1orf115,
BEND7, ARHGAP45, CACNA1A, TMEM120B, MATN1, OVOL2, PELI1, GABPB2, RBM47, EIF1AD, UBASH3B, EVI5, HACL1, XRCC1, PPM1L, SMYD3, LIN52, GABRA2, GPRASP1, PCSK1, AGBL4, LGR5, GLRB, ZNF99, CPAP,
BCAR3, GOLT1B, STX5, FZD8, VGLL4, GUCY1A2, COL26A1, ZBTB8A, CA5B, PEX10, RAD17, JAKMIP1, PRSS23, ADAT1, CYP3A5, COL4A3, LIMK2, SLC25A38, FNDC3A, ALG13, TIMM17A, NUP153, PRELID1, CACNG8, FBXW11,
ODR4, ARMH3, SNX4

Decreased expression (156):
ADAM20, GPR18, ARR3, CXCR2, FOXA2, CELF6, PTX3, CLSTN2, PLET1, CARD14, CLEC4C, CSTL1, CIITA, GRIN1, KCNK15, EIF2S2, PADI2, NWD1, CYP27B1, VCX, NPIPA7, ADAMTSL4, POSTN, NIM1K, MAMLD1,
GIPR, LOXHD1, ADGRD1, BLCAP, AANAT, C1QTNF9B, SOSTDC1, TERB1, NACA, ARL13A, ANKFN1, OCM, YBX1, ZNF706, SNAP47, H4C8, TMEM121B, URI1, SEZ6L2, ALK, PRKRA, SYT6, KLHDC2, LTV1, FTCDNL1,
CHD5, TRIM54, MRS2, STARD10, TRIM58, LSM2, CDK3, RASGRP3, CREB1, DNAI3, TMEM221, BUD31, VPS29, LHFPL3, TNXB, EEF1A1, DYNLL1, PIGT, TOMM34, REPIN1, CDIPT, ZNF385A, LRFN4, TXN, VIM,
CRY2, FUNDC1, BGLAP, SLC43A1, CTRL, HM13, HSPB8, ZNF70, GAPDH, PLCL2, C19orf33, MMADHC, HSPE1, XIRP2, GTPBP1, RND1, RANGRF, NSMF, IFI6, ZNF777, ANKRD34B, ZC3HAV1L, NME3, HMGN1, UCHL5,
VCF2, NQO1, TPM1, MRPL51, HLA-DRB1, RAP2C, TOR1A, RGMA, MRPL49, ACTG1, DNAH11, KDELR1, CCN2, MPHOSPH10, CTNNAL1, ZNF845, RBBP8, RPS8, SPARCL1, CEP128, EGF, SLC39A1, MAOB, CAV2, CATSPER4,
TPT1, CFAP144, LRRC8A, OSTF1, USP39, NFIC, LAGE3, SLC34A2, LMOD1, TSG101, PLEKHJ1, COA8, DCXR, ZNF669, ESYT1, TFG, POLM, HMOX2, CACFD1, RTF1, CADM3, GPC2, RGS14, SPATA17, NCR1,
CIDEB, NUDT3, EEF1G, TTLL11, E2F4, PTPRJ
